SMG7
Homo sapiens, Harmonizome dataset LINCS L1000 CMAP CRISPR Knockout Consensus Signatures

SMG7 nonsense mediated mRNA decay factor. This gene encodes a protein that is essential for nonsense-mediated mRNA decay (NMD); a process whereby transcripts with premature termination codons are targeted for rapid degradation by a mRNA decay complex. The mRNA decay complex consists, in part, of this protein along with proteins SMG5 and UPF1. The N-terminal domain of this protein is thought to mediate its association with SMG5 or UPF1 while the C-terminal domain interacts with the mRNA decay complex. This protein may therefore couple changes in UPF1 phosphorylation state to the degradation of NMD-candidate transcripts. Alternative splicing results in multiple transcript variants encoding distinct isoforms. [provided by RefSeq, Aug 2011] (NCBI Entrez Gene Database, 9887)

Link: https://ncbi.nlm.nih.gov/gene/9887
Set type: gene perturbation
Association: gene-gene associations by differential expression of gene A following perturbation of gene B
Measurement: gene expression by L1000 assay

Increased expression (250):
DNAJB2, SNX11, HACD3, CXCL13, UFM1, IFRD1, HSPA1A, PAEP, DHCR24, MT1M, DUSP3, TUBA4A, SIRT3, HSPA6, SLC35F2, TSPAN8, PPIE, HSPA2, MBL2, PLAAT3, SLC7A11, BRD4, C8orf33, BMP2, BRD2,
CA2, CALCA, USP22, ANKRD10, PSAT1, ASNS, PBX3, ATF4, DDIT3, DDX11, CIAPIN1, TXNL4B, ADAM28, IL15, GOLM1, TTC39A, CXCL14, KCTD5, SCGB2A1, HOXC6, PUF60, RRAGC, SEL1L3, TUBB2B, GNA11,
RYBP, GPM6B, HOXB7, MAP1LC3B, PXDN, PLPP2, MSX1, MICAL2, CLC, MAPRE2, TUBB2A, TIMM22, MALT1, GZMA, RGS3, NFE2L1, KIF1A, CYB561, CPM, ZNF91, ST6GALNAC5, CLIC5, MFAP3L, SYBU, SLC26A2,
PPP2R2B, FAM30A, TCIM, MAST2, PMAIP1, BIRC5, MRPL49, ABCA8, ARHGEF10, NEFH, PPP1R15A, KAZN, IRAK1, SCGB1D2, IFRD2, SLC20A1, MGLL, UPP1, TNFAIP6, EIF5, LEPROT, CGRRF1, SCGB2A2, CDA, SAMD4A,
CTBP1, RAB14, AK1, GPI, INSR, WIPI1, ICMT, FCER1A, QKI, SPON1, CD69, TRIM36, PPIF, HOXB6, PTP4A2, RCAN1, KDM5D, SLPI, PDGFD, MAFG, RALGDS, THAP9-AS1, GAB2, HOPX, TPD52,
CELF2, CDKN1C, MT1F, RETREG1, EIF1AY, CCL8, VCPKMT, TRIM44, WDR45B, HAL, ZMYND8, TMEM164, BIN1, TUBB4B, EPB41L3, IDO1, PPBP, IRX5, PCDH9, CCN3, LRRFIP1, RPA2, MAGT1, PRKCZ, FBXW2,
NDE1, RUNX3, ENOPH1, CBX1, ARG2, SEMA3C, AZIN1, CDKN2AIP, BANK1, ARPC5L, ATP8B1, PIGG, LPAR1, DDX3Y, LPP, SPINK1, CDC14B, VLDLR, IFI44L, MICAL3, PLLP, RAB11FIP1, FOXO1, BUD31, MEOX2,
GLA, AMIGO2, ABCA6, NRN1, GFOD3P, LRRC59, KLHL21, NBPF10, GZMB, GAL, CMC2, CADM1, CEBPG, SLC38A1, TMEM268, PIEZO2, VAMP1, TREM1, GDE1, TNNC1, RABEP2, SELENOW, SLC26A3, HOXB2, AK4,
ACSL1, COTL1, DYNC1LI2, TSC22D2, PLXNC1, SETX, STK17A, LPCAT1, ACTA1, SPOCK2, INHBE, CCDC93, CTH, SGPP1, KPNB1, S100B, NLGN4X, ARAP2, CLCN4, MED22, PDGFA, RSRP1, CHORDC1, PDE4DIP, ANK2,
GNLY, SCAF4, NEFM, TSPO, SPIN1, SLC18A1, ZNF83, SLC25A38, GALNT3, DKK3, TMC5, ATP8A1, KLF6, CD8A, ABHD4, MRPS2, DKFZP586I1420, RPS4Y1, DDX21, ATG14, ZNF271P, MKNK2, IL6R, SFRP4, AKIRIN1

Decreased expression (250):
GAPDH, S100A8, EIF5A, S100A9, MGP, XIC, MEIS2, PLCB1, SFRP1, SVIL, EHBP1, LGALS3BP, IFI27, OLFM4, S100A7, KRT13, GJA1, SERPINA3, SCD5, IKBKE, SPARCL1, ANXA4, DERA, IFI6, LYZ,
GPNMB, SGK1, HK2, RAD23B, CSRP2, CA12, LCN2, JAG1, KRT19, COXFA4L2, RGS4, BEX1, SRGN, HEY1, GSTA4, PFKL, KRT5, CES1, TCN1, GSTA1, KRT6B, HTRA1, SERPINF1, CD74, APOLD1,
FGB, COL6A3, PLIN2, EFR3A, REG1A, CCL20, SH3BGRL, MSRB2, IGLL1, CEACAM6, FXYD2, CFB, TRH, TMT1A, DUOX2, F3, DLK1, ACOX2, CAMK2N1, DSP, ELK3, HNRNPL, CD34, DDX10, RPS27L,
REG3A, COL15A1, SERPINB2, LYPD3, CLCA2, ADD3, ITGA6, AQP3, FXYD3, VWF, DDX1, SERPINA1, FGG, CNN1, A2M, EIF2S3, ACTA2, GNAS, LTF, SOX9, LPXN, ISLR, PDGFC, FGA, FGFR3,
AKR1B10, PENK, PITX1, CSTA, RGS5, RRS1, FABP6, COL6A1, ACTG2, HIRA, SERPINB3, TMEM158, AREG, MAT2B, PKP1, UBE2L6, C1orf115, MAGED1, TACSTD2, FLT1, NR2F1, GPX2, CENPF, RARS1, ADIRF,
RAMP1, STC1, MAGEA3, ALCAM, PIN4, GTF2H5, ASPM, PBX1, PTTG1, PTPRK, SOBP, NT5E, REG1B, DHRS2, STT3A, SPRR1B, RIPK4, TGIF1, H1-2, NBEA, C3, BAX, NTS, KRT15, SNRPG,
HMMR, AGT, CEP68, PIGP, ACAT1, WDR3, SPRR2B, PHLDA1, SNCAIP, LMOD1, MMP9, CCDC85B, IRS1, MGST2, NUSAP1, ZNF185, ME2, KRT6A, EPS8, CALML3, METRN, PRDX4, LBR, UTP14A, TM4SF4,
G6PD, NETO2, B4GALT6, NPM3, LOXL2, TNFAIP8, JCHAIN, PLBD1, UCHL3, PFDN6, ALDH1A3, AHSP, COMMD3, CAMP, SINHCAF, ANXA6, F12, RNF128, IMPDH2, H2BC12, SMAD3, FKBP2, PI3, IFIT5, MTREX,
TSC22D1, DYNLT1, S100A11, PPP1R3C, NEK2, LGALS1, NEAT1, NUTF2, CD93, RNPEP, TRIB2, GSTO1, BAZ1A, IFIT1, NHERF1, TSPAN7, GM2A, POLR2D, CNN3, TJP2, PDZK1IP1, DEFB1, SNRPE, ORM1, ESM1,
IGSF1, PRSS12, SPRR3, MBD2, ARPC5, LTBP1, RPL29, LAMA5, TSLIG3A, CUL4B, EFNA1, GRIA2, STAT1, CCNA2, COG5, PCP4, NDUFB2, CYFIP1, CST3, ANKRD46, DYNLL1, ODC1, GPSM2, KANK2, TIMP3
